Organism: Homo sapiens
Source: Harmonizome dataset CM4AI KOLF21J CRISPRi Gene Perturbation Atlas
Set type: gene perturbation
Association: gene-gene perturbation associations by differential expression of gene A following perturbation of gene B
Measurement: gene expression by RNA-seq

Increased expression (248):
NGFR, TMEM190, WNT16, ALPK2, PCDHGC3, TMEM100, ADPRH, C1QTNF7, OR10A2, RUNX3, PXT1, NHLH1, TM4SF20, TMEM233, EFCAB3, COLEC10, TUBA8, ACOT1, TCERG1L, RHCE, AMPD1, PRR22, C20orf204, RGS8, MGAT4D,
GPRC6A, LTB, IL5RA, TAS2R13, FER1L6, LGALS4, DDN, CPLX3, ZFP57, C21orf140, ALOX15, MS4A4A, WDR87, SIX1, ZNF503, ELF4, GYS2, CLEC12A, PTK6, GABRA4, GPR20, QRSL1, HYKK, SLC39A5, HIPK4,
TRPV5, DEFB124, HEPHL1, MSC, LBX2, SKOR1, BATF, AIFM3, PAX7, FETUB, RFX6, LILRB4, COXFA4L3, PIGZ, H2BK1, RCVRN, PAPOLB, TNFSF8, MIOX, DOK2, ADAMTSL4-AS2, DLK1, PXDC1, LRRC71, LTB4R2,
PSPN, SPEM2, H2BW1, DEFB131B, FLACC1, RTL9, CRACDL, NSG2, STING1, NECTIN4, SHC4, FGFBP1, OOSP1, NR1I2, CATSPERD, OR8D4, GAPDHS, IRF5, SPDYE6, FPR3, PRB1, SLC22A16, ULBP1, SCRT2, C7orf57,
S100B, NPFF, CCDC121, SLC12A3, C1QL2, MIA, REC114, OR2A14, PLVAP, PRSS54, KLHL6, THTPA, AQP8, EME2, PHF21A, JSRP1, SPATA4, CDH10, TRIM50, APBB1IP, CCL15, TNR, CST5, TBPL2, LRRC32,
PCDHGB2, SPZ1, CCDC154, BRDT, RAD21L1, CT55, EDN3, DNAH12, LCT, VWA3B, CHI3L2, CTSS, IDI2, CAPSL, CSNK1A1L, C10orf105, TTC24, SMPD3, STRC, GJC2, SLC36A2, ITGAX, PRSS33, GSTA1, CABP5,
THBD, PDZRN4, LRRK2, KLK15, CATIP, KLK5, ALDH3A1, PTPN22, CRYBA1, PLA2G12B, TRHR, CD226, LHX6, GH2, CLCA1, ZBED6, PIK3R6, TAS2R43, ST18, OR10G3, PFKFB1, TSHR, CD34, NPPB, OR14A2,
PRG2, ABCA4, CRYAA, CARD9, C5AR2, POU3F2, CALML5, SP100, SLITRK6, POTEF, CARD6, GNGT2, SCAF8, STX11, CHRNA4, PRSS3, MCOLN1, UQCRQ, RHOXF1, SLC9A6, KCNE5, TMEM232, DSTN, FREM2, EFCAB13,
UBQLN4, PIK3C3, MASTL, SLC35E4, CNKSR1, ELFN1, CHST9, PPP1R14C, PLN, LRRC38, LIX1L, TNFSF12, RAMACL, TTPA, AAK1, DNAH8, KCNS1, OSTN, ADM2, SELENBP1, SLC9C1, PLXND1, PPP1R16B, KCNB2, CPSF6,
INKA1, RABEP1, SEL1L2, VAMP4, LAMA4, GGACT, ITGA11, BATF3, TRPC6, ZNF611, ZNF764, MSH6, TSPAN9, GRAMD1A, S100A4, ESS2, DUSP3, ZKSCAN3, AMDHD2, SEC31A, ADAMTS18, PAFAH1B3, TANK

Decreased expression (115):
DCTN1, TEX261, ADAM28, CELA2B, ZNF175, ODAD4, TNS4, SHISA7, ARHGEF38, AQP4, TMEM179, BAIAP3, VCX3B, GABRB1, BRINP3, ANXA1, IL32, TNMD, NPIPA7, LDHC, TNFSF4, PCDHB12, TP53INP2, LOC124905976, FXYD2,
OXER1, ICAM5, GABRR1, CALR3, LOC122539214, INSM1, CTSF, PKD1L1, CRHR1, FAT2, LRRIQ3, DLEC1, ATP10B, MCUR1, PEX19, STK38, NUBP1, CRB2, KMT2D, ZCCHC3, LEFTY2, GALNT13, CHIC2, NUDT22, TMEM114,
FBXW4, CHCHD4, ZBTB25, SULT1C4, PSMG3, HES1, ARMH1, DMXL1, THAP10, KCTD7, TRAPPC5, PCDHGA5, MYL11, RNF207, TMEM116, PHF11, GRN, CKAP2, GOLM1, INAVA, POLE3, ATP6V0A4, CYP1B1, FRMD6, DENND1C,
SEMA4B, PHACTR2, BACE1, GAREM1, MSRB3, DEPTOR, SLC22A1, IGSF6, DHDH, DDIT3, GLT8D2, RAP1B, IGHMBP2, SFMBT1, ICAM3, ZNF805, GNG5, CALHM6, ZNF260, CRLF1, ADO, ZNF45, FBXO3, EGFL7, PSMD3,
NTAQ1, CTU2, TTLL4, MAP3K14, ENAH, CRTC3, GPR162, SGCZ, TFF3, ACSL3, ZNF511, ASPSCR1, DDA1, MORN2, SPTLC3

Set: EGR1
early growth response 1. The protein encoded by this gene belongs to the EGR family of C2H2-type zinc-finger proteins. It is a nuclear protein and functions as a transcriptional regulator. The products of target genes it activates are required for differentitation and mitogenesis. Studies suggest this is a cancer suppressor gene. [provided by RefSeq, Dec 2014] (NCBI Entrez Gene Database, 1958)
